# CDK2 knockdown 96h HCC515

Organism: Homo sapiens
Source: Enrichr library L1000 Kinase and GPCR Perturbations
Set type: genes differentially expressed after knockdown, knockout, mutation or overexpression of the named gene
Resource: https://clue.io/

Up-regulated or higher (300):
ABCB4, ACOT11, ACOX1, ACRV1, ACSL3, ACSL6, ADAM22, ADGRE1, ADRB2, AFAP1, AGFG2, ALDOC, ANKMY2, ANKRD26, AP4E1, APAF1, AQP3, ARHGAP24, ARK2N, ASAP2, ASB7, ASTN1, ATF7IP, ATP10B, ATXN2,
BCS1L, BLTP2, BPY2, BTRC, C14orf93, C2CD3, CACNB2, CADPS, CAMSAP1, CAPN10, CAPN5, CARTPT, CBLN1, CCDC22, CDC14A, CDH20, CDH4, CDK13, CEBPB, CELF1, CEP131, CFAP46, CHERP, CIB2, CIITA,
CLOCK, CLUH, CPLANE2, CRHR1, CSDE1, CSF2, CUX1, DCAF17, DCLRE1B, DDAH1, DDX18, DHCR7, DHRS11, DISC1, DNAAF8, DNASE1L2, DOP1B, DPY19L1P1, DRICH1, DTNB, DTX2P1-UPK3BP1-PMS2P11, DYM, DYNC1I1, EED, EEF2KMT,
EGR4, ENGASE, EPHA1, FAM204A, FANCA, FBXO22, FGF12, FRMD4B, FSTL4, GABRR1, GALNS, GALNT7, GARNL3, GNAT3, GOLGA1, GOLGA6A, GP6, GPLD1, GPR173, GRIN2C, GRM8, GSTM1, GTF2I, GUCY1A2, GUCY2D,
GYPB, H2AC15, H3-4, HHIPL2, HIPK3, HLCS, HNRNPU, HOMER2, HP, HSD11B2, HSD17B3, IFT20, IFT88, IL19, IL5, ITGB1, KAT2A, KCNC3, KCNK15, KDM4D, KIFAP3, KIR2DL2, KLHL11, KMT2D, KRT19P2,
KRT34, KRTAP5-8, KXD1, LCMT2, LIG3, LIMK1, LMTK2, LOC100128640, LOC100134713, LOC92249, LRAT, LRCH1, LRRC32, MAGEA8, MAL, MAP4, MAPK14, MAPK7, MAPKAPK5, MDM2, MEF2A, METTL16, METTL2B, MFSD6, MLLT10,
MTF1, MYBPC3, NAB1, NACA2, NCK2, NCLN, NCOR2, NDC1, NDST1, NEU2, NF2, NIPBL, NLGN3, NOL10, NR1I2, NUMA1, NUP188, NUP214, NYX, PAK1, PAPSS1, PARP6, PCM1, PDE6H, PDPR,
PGCKA1, PIGP, PILRB, PKD2L2, PKIG, PLCB2, PLD1, PLEKHA2, PML, PMS2P2, POLM, POLR2A, POLR2J2, POLR2J4, POU2F2, PPAT, PPEF2, PPFIA1, PPIP5K1, PPP1R7, PPT2, PPY2P, PRDX6, PRKX, PRO2012,
PROZ, PRSS1, PSORS1C1, PTPN12, PTRH2, PVT1, RAB28, RASA4, RASAL2, RBBP6, RBM6, RECK, RECQL4, RHOB, RIN1, RPA4, RPL19, RPS20, S100A2, S1PR2, SACK1E, SATB2, SCAI, SCRIB, SEL1L,
SENP6, SEPTIN11, SF3B3, SH2B1, SLC22A7, SLC25A31, SLC4A8, SLC7A5, SMG6, SMG7, SMIM8, SNAP25, SOCS7, SORCS3, SPAST, SPTLC2, SRSF2, STAT5B, STEAP4, STRADA, SUGP2, SYK, TAF6, TAS2R14, TAS2R4,
TBC1D2, TBCE, TBL1Y, TBX4, TFEB, TGFBR1, TIAM1, TIMELESS, TLR7, TLX2, TM9SF4, TMA7, TMEM94, TNPO3, TOP3A, TPMT, TRA2A, TRAF4, TRBC2, TRGV5, TRMT9B, TRPC3, TRPM3, TSLIG2, TTI1,
TTLL5, TUBG1, U2AF2, UBE2L6, UBE3A, ULK2, UPF1, USP34, VN1R1, VPS13D, VPS26C, VPS39, WAC, WHRN, ZBTB7A, ZCWPW1, ZFY, ZMYND10, ZNF268, ZNF280B, ZNF428, ZNF638, ZNF770, ZNF780B, ZNF839

Down-regulated or lower (300):
ACVR1B, ADAM18, ADAMTS20, ADAMTS8, ADCY10, ADGRV1, ADRA1A, ADRB1, AGPAT4, AGXT, ANKRD1, ARSD, ASB4, ATG10, ATP1B4, ATP2B3, ATXN1, BAZ2A, BCAR3, BCAS2, BEAN1, BEST1, BIRC5, BMP15, BOK,
BTN2A1, BTN2A3P, C13ORF41, C14ORF56, C1orf21, C2orf68, C3orf36, C5AR2, CACNB1, CACNG5, CARM1, CASP7, CCDC106, CCDC33, CCDC85B, CD6, CD80, CDC25C, CDIP1, CDK2, CDSN, CEBPA, CERNA1, CFAP74, CHM,
CHRNB1, CIAPIN1, CLCN3, CLN8, CMKLR1, CMKLR2, CNDP2, COPS8, CRADD, CRBN, CREBBP, CREM, CSRP1, CYLC1, CYP26A1, CYP2A7, CYP2A7P1, CYP2C19, DAPP1, DCX, DDR1, DDR1-DT, DELEC1, DKFZP434C153, DNA2,
DNAJC8, DNASE1L1, DNASE2, EMILIN1, EPO, ESR1, EVX1, F2RL3, FAM224A, FBP2, FBXO40, FEM1C, FGF16, FLI1, FLJ20712, FMO6P, FN3K, FOXF2, FOXL1, FSCN2, GAP43, GCM1, GDAP1L1, GFM1, GFOD2,
GIPR, GLRA1, GLT8D2, GPC4, GPR31, GPX5, GRIK4, GRIN2B, GRIP1, GRIP2, GUCA1B, HABP4, HAND2, HGFAC, HOXB8, HOXD9, HR44, IFNA1, IFNA16, IFNA21, IGH, IGHG1, IL20RA, IL21, IL23A,
IL3, IL36A, IQSEC2, JAK3, KCNJ14, KCNV1, KIF21B, KLF10, KRT31, KRT32, KRT36, KRTAP9-9, KSR1, LAGE3, LDHAL6B, LGALS13, LILRB1, LILRB3, LILRP2, LINC00837, LIPF, LMO1, LOC100294145, LOC145678, LOC1720,
LOC57399, LOC646934, LOC729799, LPAL2, LRRC23, LRRC3, LY6G6E, LY96, MAGEB4, MAPK4, MATN1, MC2R, MITF, MMP27, MOB1A, MT4, MTHFR, MTMR1, MTMR7, MTMR8, MTNR1B, MTRF1L, MUSK, MYF6, MYL10,
MYO5A, MYOZ1, NCR1, NDP, NDUFA5, NMUR1, NOX3, NPAS1, NPC1L1, NT5E, NTSR1, NUP50, OCM2, OGFR, OPRM1, OR10C1, OR12D3, OR2H2, OR3A1, OR52A1, PACC1, PART1, PCDH11X, PCDHA2, PCDHGB6,
PDE4D, PDE7B, PGAP1, PHF24, PI4K2A, PIAS1, POLR1C, POU6F1, PPFIA3, PPM1B, PPP2CB, PPP2R5A, PQBP1, PRAMEF11, PRDM16, PRPF4, PRR4, PRRG2, PRY, PSG11, PSMC1, PSMD13, PTCH2, PTPN14, PTPN22,
RABL6, RAD21L1, RANBP10, RAVER2, RDH8, RGR, RHBDD3, RNF41, RPS29, RRH, RS1, SARDH, SBNO1, SCN10A, SCTR, SDHB, SEC14L4, SEMG2, SHOX, SLC22A1, SLC26A10P, SLC4A7, SLC5A4, SLC6A5, SMAD6,
SP3P, SPART, SPICE1, SPRED2, SPSB1, SRPRA, ST3GAL4, STUB1, SUOX, SUPT3H, SUSD5, SYDE1, SYT12, SZRD1, TAAR3P, TACC1, TAF6L, TBC1D15, TEDC2, TFIP11, TH, THRAP3, TIPRL, TMEM238L, TNFRSF10D,
TNP2, TPM3, TPO, TRIM46, TRIM48, TRPM6, TSPY1, TTC13, TULP1, UBXN4, UCHL5, UCP3, USP29, VDAC3, VENTXP1, VHL, VIP, VIPR2, WDR7, YIPF4, ZNF157, ZNF180, ZNF280A, ZNF613, ZNF75D
